# moxonidine-7343

Organism: Homo sapiens
Source: Harmonizome dataset CMAP Signatures of Differentially Expressed Genes for Small Molecules
Set type: small molecule perturbation
Association: gene-small molecule associations by differential expression of gene following small molecule perturbation
Measurement: gene expression by microarray

Increased expression (99):
- ACTG2 (actin gamma 2, smooth muscle)
- ADORA1 (adenosine A1 receptor)
- ALDH1L1 (aldehyde dehydrogenase 1 family member L1)
- ALS2CL (ALS2 C-terminal like)
- AR (androgen receptor)
- ARC (activity regulated cytoskeleton associated protein)
- ARRB1 (arrestin beta 1)
- ARVCF (ARVCF delta catenin family member)
- ATXN2L (ataxin 2 like)
- BIN1 (bridging integrator 1)
- CACNA1H (calcium voltage-gated channel subunit alpha1 H)
- CACNB1 (calcium voltage-gated channel auxiliary subunit beta 1)
- CAMK1 (calcium/calmodulin dependent protein kinase I)
- CAMK2G (calcium/calmodulin dependent protein kinase II gamma)
- CASP1 (caspase 1)
- CCDC57 (coiled-coil domain containing 57)
- CCN1 (cellular communication network factor 1)
- CDC25C (cell division cycle 25C)
- CEACAM3 (CEA cell adhesion molecule 3)
- CEBPA (CCAAT enhancer binding protein alpha)
- CES3 (carboxylesterase 3)
- CHKB (choline kinase beta)
- CHST10 (carbohydrate sulfotransferase 10)
- CLCN7 (Cl-/H+ antiporter 7)
- COL11A2 (collagen type XI alpha 2 chain)
- CRIM1 (cysteine rich transmembrane BMP regulator 1)
- CRY2 (cryptochrome circadian regulator 2)
- DGKE (diacylglycerol kinase epsilon)
- DNAJC4 (DnaJ heat shock protein family (Hsp40) member C4)
- DSCAM (DS cell adhesion molecule)
- DTNA (dystrobrevin alpha)
- EFNA3 (ephrin A3)
- EPHA1 (EPH receptor A1)
- EPN1 (epsin 1)
- ERN1 (endoplasmic reticulum to nucleus signaling 1)
- FAM114A2 (family with sequence similarity 114 member A2)
- FAM184A (family with sequence similarity 184 member A)
- FGFR1 (fibroblast growth factor receptor 1)
- FLRT2 (fibronectin leucine rich transmembrane protein 2)
- FRK (fyn related Src family tyrosine kinase)
- GRIK5 (glutamate ionotropic receptor kainate type subunit 5)
- H6PD (hexose-6-phosphate dehydrogenase/glucose 1-dehydrogenase)
- HPS4 (HPS4 biogenesis of lysosomal organelles complex 3 subunit 2)
- HSF1 (heat shock transcription factor 1)
- HTR4 (5-hydroxytryptamine receptor 4)
- IDS (iduronate 2-sulfatase)
- IGSF6 (immunoglobulin superfamily member 6)
- IKBKE (inhibitor of nuclear factor kappa B kinase subunit epsilon)
- IL11 (interleukin 11)
- LOC390998
- LRRFIP1 (LRR binding FLII interacting protein 1)
- MIA2 (MIA SH3 domain ER export factor 2)
- MIIP (migration and invasion inhibitory protein)
- MNDA (myeloid cell nuclear differentiation antigen)
- MRM1 (mitochondrial rRNA methyltransferase 1)
- MRPL41 (mitochondrial ribosomal protein L41)
- MYL4 (myosin light chain 4)
- NDUFAF5 (NADH:ubiquinone oxidoreductase complex assembly factor 5)
- NEUROD4 (neuronal differentiation 4)
- NF1 (neurofibromin 1)
- NHERF2 (NHERF family PDZ scaffold protein 2)
- NME5 (NME/NM23 family member 5)
- NSD3 (nuclear receptor binding SET domain protein 3)
- ORAI2 (ORAI calcium release-activated calcium modulator 2)
- PADI1 (peptidyl arginine deiminase 1)
- PBX2 (PBX homeobox 2)
- PDGFA (platelet derived growth factor subunit A)
- PITPNM1 (phosphatidylinositol transfer protein membrane associated 1)
- PLA2G6 (phospholipase A2 group VI)
- POFUT1 (protein O-fucosyltransferase 1)
- PPP2CB (protein phosphatase 2 catalytic subunit beta)
- PRKCA (protein kinase C alpha)
- PTPRCAP (protein tyrosine phosphatase receptor type C associated protein)
- RAB40C (RAB40C, member RAS oncogene family)
- RASAL2 (RAS protein activator like 2)
- RASL11B (RAS like family 11 member B)
- RGS12 (regulator of G protein signaling 12)
- RIMS3 (regulating synaptic membrane exocytosis 3)
- RIPOR1 (RHO family interacting cell polarization regulator 1)
- RPL7 (ribosomal protein L7)
- RTEL1 (regulator of telomere elongation helicase 1)
- SCRN3 (secernin 3)
- SERPINA5 (serpin family A member 5)
- SFTPB (surfactant protein B)
- SIT1 (signaling threshold regulating transmembrane adaptor 1)
- SLC16A3 (solute carrier family 16 member 3)
- SNX13 (sorting nexin 13)
- SPACA9 (sperm acrosome associated 9)
- SSPN (sarcospan)
- SSX1 (SSX family member 1)
- SYMPK (symplekin scaffold protein)
- TBC1D30 (TBC1 domain family member 30)
- TGFB2 (transforming growth factor beta 2)
- TMEM63A (transmembrane protein 63A)
- UBOX5 (U-box domain containing 5)
- VPS13B (vacuolar protein sorting 13 homolog B)
- VPS9D1 (VPS9 domain containing 1)
- XIAP (X-linked inhibitor of apoptosis)
- ZNF710 (zinc finger protein 710)

Decreased expression (98):
WDR62, OR7E156P, ZNF248, TBC1D17, SUZ12P1, LOC100287590, CAPN5, CLN6, USB1, IRF9, ENO2, DNAJC24, CLCF1, C1orf35, KREMEN2, ZNF273, LRRC37A2, MCOLN3, TRIM25, SLC68A1, CIRSR, PLCXD1, TMEM268, DDIT3, NEAT1,
CPPED1, NRSN2, ATP8B2, TSPAN5, ZNF254, ZBTB39, LOC642236, VAX2, MAPK12, CHAC1, HYI, PHLPP1, METTL25B, NPIPB15, COQ6, TMC7, LIG4, NEK11, ATF3, ZNF816, ISG15, TRAIP, ASH1L, CINP, ONECUT2,
DNAL4, PCDHB3, MAP3K2, H2AC18, DRC8, ZNF14, SUSD6, THOP1, GPC3, TUT1, MMD, VASH2, TINF2, EOGT, CWF19L1, NACA2, KAT2B, CCDC85C, H1-3, KRI1, CCNT1, SREK1IP1, IRF2BP1, AGPAT3, H4C6,
NUP62CL, ESRP2, DNAJB2, SOWAHC, OTUD3, BAGE, RPRM, ZNF571, TMEM121, RANBP17, RNF170, CASP3, MXD3, RIPK1, RIC8B, CARD8, UQCC1, WDR76, ABHD4, SDC3, TMEM209, PLEKHB1, GFPT2
